CRCGN015_MCF10A.TP53.M_24H:N11
Homo sapiens, Harmonizome dataset Carcinogenome Chemical Perturbation Carcinogenicity Signatures

tetranitromethane 33.77 um perturbation at 24 h in MCF10A.TP53.M (Carcinogenome)

Set type: small molecule perturbation
Association: gene-small molecule perturbation associations by differential expression of gene following small molecule perturbation
Measurement: gene expression by L1000 assay

Increased expression (16):
PPARG, ST3GAL5, BDH1, SQOR, PPP1R13B, SGCB, YTHDF1, TCFL5, SPDEF, CNRIP1, COPS7A, NFIL3, RFX5, PEX13, CYP1A1, GSTZ1

Decreased expression (47):
- TRAPPC3 (trafficking protein particle complex subunit 3)
- RNF167 (ring finger protein 167)
- GRN (granulin precursor)
- MAPK13 (mitogen-activated protein kinase 13)
- YME1L1 (YME1 like 1 ATPase)
- EPN2 (epsin 2)
- TUBA4A (tubulin alpha 4a)
- ABI1 (abl interactor 1)
- BASP1 (brain abundant membrane attached signal protein 1)
- CDK4 (cyclin dependent kinase 4)
- SORBS3 (sorbin and SH3 domain containing 3)
- ACAA1 (acetyl-CoA acyltransferase 1)
- MRPS15 (mitochondrial ribosomal protein S15)
- RGS2 (regulator of G protein signaling 2)
- CPTP (ceramide-1-phosphate transfer protein)
- CD320 (CD320 molecule)
- CRCT1 (cysteine rich C-terminal 1)
- PKP3 (plakophilin 3)
- CRNN (cornulin)
- ENDOU (endonuclease, poly(U) specific)
- MSMO1 (methylsterol monooxygenase 1)
- KLK13 (kallikrein related peptidase 13)
- GAL3ST4 (galactose-3-O-sulfotransferase 4)
- EIF5 (eukaryotic translation initiation factor 5)
- ADRA2B (adrenoceptor alpha 2B)
- ZNF248 (zinc finger protein 248)
- REXO2 (RNA exonuclease 2)
- CLPTM1 (CLPTM1 regulator of GABA type A receptor forward trafficking)
- ACSF2 (acyl-CoA synthetase family member 2)
- DNALI1 (dynein axonemal light intermediate chain 1)
- GLRB (glycine receptor beta)
- TGM1 (transglutaminase 1)
- GTF2H4 (general transcription factor IIH subunit 4)
- CLDN4 (claudin 4)
- SEPHS2 (selenophosphate synthetase 2)
- PLD2 (phospholipase D2)
- CLDN7 (claudin 7)
- ZNF14 (zinc finger protein 14)
- SULT2B1 (sulfotransferase family 2B member 1)
- PDK2 (pyruvate dehydrogenase kinase 2)
- TAF11 (TATA-box binding protein associated factor 11)
- PAX6 (paired box 6)
- MAVS (mitochondrial antiviral signaling protein)
- TRAF4 (TNF receptor associated factor 4)
- UBTD1 (ubiquitin domain containing 1)
- CLSTN3 (calsyntenin 3)
- DHRS1 (dehydrogenase/reductase 1)
